Organism: Homo sapiens
Source: Harmonizome dataset LINCS L1000 CMAP Signatures of Differentially Expressed Genes for Small Molecules
Set type: small molecule perturbation
Association: gene-small molecule associations by differential expression of gene following small molecule perturbation
Measurement: gene expression by L1000 assay

Increased expression (152):
1060P11.3, ABHD3, ADM, AKR1B10, AKR1C1, AKR1C2, ANKRD11, APOE, ARG2, ASNS, ATF3, ATF4, BAG3, BTG1, BTG3, C1QA, CADM1, CALML3, CD163, CD52, CD55, CEBPD, CHAC1, CHORDC1, CLEC2B,
CLIC4, COMP, CTH, CTSS, DAB2, DDIT3, DDIT4, DEPP1, DNAJA1, DNAJB1, DNAJB4, DNAJC12, DST, DUSP1, EGFR, EIF5, EIF5A, ENAH, EZR, FHL2, FN1, FOS, FOSL1, FST, FTH1,
FUT1, GADD45A, GADD45B, GAGE3, GARS1, GCLC, GCLM, GEM, GOT1, GULP1, H2AC6, HLA-DQA1, HLA-DQB1, HMGCS1, HMOX1, HSP90AB1, HSPA1A, HSPA6, HSPA8, HSPH1, IER5, IFI6, IFNAR1, IFRD1, IGL,
IL18, INHBE, IPO13, ISG20, ITGB1, JCHAIN, JUNB, KLF4, KLK5, KRT14, KRT17, KRT6A, KRT6B, LAMB3, LCN2, LHFPL2, MAFB, MAFF, MAP1LC3B, MKNK1, MLLT11, MMP10, MMP3, MTUS1, NFIL3,
NIBAN1, NPC1, NRIP1, OSER1, PCDH17, PELI1, PHGDH, PHLDA1, PMAIP1, POPDC3, PPP1R15A, PSAT1, PTHLH, PTP4A1, RB1CC1, RBFOX2, RBM34, RNASE1, RND3, S100A2, S100A8, S100P, SAT1, SCD, SEL1L3,
SERPINB5, SERPINH1, SFN, SIK1, SLC3A2, SLC7A11, SPINK2, SQSTM1, TARS1, TBX3, TCEAL9, THBS1, TNFRSF21, TP63, TRIB3, TUFT1, TUSC3, TXNL4B, TXNRD1, UGDH, UPP1, VEGFA, VNN1, VSIG4, WARS1,
YWHAZ, ZFP36

Decreased expression (106):
- ABAT (4-aminobutyrate aminotransferase)
- ADH1B (alcohol dehydrogenase 1B (class I), beta polypeptide)
- ALDH1A1 (aldehyde dehydrogenase 1 family member A1)
- ALDH1A2 (aldehyde dehydrogenase 1 family member A2)
- ANXA6 (annexin A6)
- APMAP (adipocyte plasma membrane associated protein)
- ARHGEF10 (Rho guanine nucleotide exchange factor 10)
- ARHGEF6 (Rac/Cdc42 guanine nucleotide exchange factor 6)
- ARL6IP5 (ARF like GTPase 6 interacting protein 5)
- ATP5F1D (ATP synthase F1 subunit delta)
- AURKA (aurora kinase A)
- B3GNT1
- BDH1 (3-hydroxybutyrate dehydrogenase 1)
- BIRC5 (baculoviral IAP repeat containing 5)
- BUB1 (BUB1 mitotic checkpoint serine/threonine kinase)
- C7 (complement C7)
- CADPS2 (calcium dependent secretion activator 2)
- CCDC85B (coiled-coil domain containing 85B)
- CCNA2 (cyclin A2)
- CCNF (cyclin F)
- CD81 (CD81 molecule)
- CDC20 (cell division cycle 20)
- CDC42 (cell division cycle 42)
- CENPA (centromere protein A)
- CHRDL1 (chordin like 1)
- CLEC11A (C-type lectin domain containing 11A)
- COPS7A (COP9 signalosome subunit 7A)
- CST3 (cystatin C)
- CTSG (cathepsin G)
- CTSH (cathepsin H)
- CYTL1 (cytokine like 1)
- DDX3Y (DEAD-box helicase 3 Y-linked)
- DLGAP5 (DLG associated protein 5)
- ERLIN2 (ER lipid raft associated 2)
- FABP5 (fatty acid binding protein 5)
- FHL1 (four and a half LIM domains 1)
- FKBP10 (FKBP prolyl isomerase 10)
- FOLR1 (folate receptor alpha)
- GALNT7 (polypeptide N-acetylgalactosaminyltransferase 7)
- GAS1 (growth arrest specific 1)
- GLRX5 (glutaredoxin 5)
- GSDME (gasdermin E)
- GTF3A (general transcription factor IIIA)
- H2AX (H2A.X variant histone)
- HMGA2 (high mobility group AT-hook 2)
- HOXC6 (homeobox C6)
- ICMT (isoprenylcysteine carboxyl methyltransferase)
- IGFBP2 (insulin like growth factor binding protein 2)
- IMP3 (IMP U3 small nucleolar ribonucleoprotein 3)
- KAZN (kazrin, periplakin interacting protein)
- KCNJ16 (potassium inwardly rectifying channel subfamily J member 16)
- KDM4B (lysine demethylase 4B)
- KIF20A (kinesin family member 20A)
- KIF2C (kinesin family member 2C)
- LAMP5 (lysosome associated membrane protein 5)
- LMNB1 (lamin B1)
- LOXL1 (lysyl oxidase like 1)
- MAGED1 (MAGE family member D1)
- MARCKSL1 (MARCKS like 1)
- METRN (meteorin, glial cell differentiation regulator)
- MLEC (malectin)
- MRPL57 (mitochondrial ribosomal protein L57)
- MSL1 (MSL complex subunit 1)
- MYB (MYB proto-oncogene, transcription factor)
- MYCBP (MYC binding protein)
- NAAA (N-acylethanolamine acid amidase)
- NDUFA3 (NADH:ubiquinone oxidoreductase subunit A3)
- NME4 (NME/NM23 nucleoside diphosphate kinase 4)
- NPY (neuropeptide Y)
- NR2F1 (nuclear receptor subfamily 2 group F member 1)
- NR2F2 (nuclear receptor subfamily 2 group F member 2)
- PCGF2 (polycomb group ring finger 2)
- PDGFA (platelet derived growth factor subunit A)
- PDZK1 (PDZ domain containing 1)
- PEBP1 (phosphatidylethanolamine binding protein 1)
- PLAC8 (placenta associated 8)
- PRC1 (protein regulator of cytokinesis 1)
- PTMA (prothymosin alpha)
- PTTG1 (PTTG1 regulator of sister chromatid separation, securin)
- RBP1 (retinol binding protein 1)
- REEP5 (receptor accessory protein 5)
- RFX5 (regulatory factor X5)
- RGS4 (regulator of G protein signaling 4)
- SACS (sacsin molecular chaperone)
- SEPHS1 (selenophosphate synthetase 1)
- SIDT2 (SID1 transmembrane family member 2)
- SLC39A8 (solute carrier family 39 member 8)
- SLC4A4 (solute carrier family 4 member 4)
- SOX4 (SRY-box transcription factor 4)
- SPCS3 (signal peptidase complex subunit 3)
- SPRY2 (sprouty RTK signaling antagonist 2)
- SRI (sorcin)
- SUV39H1 (SUV39H1 histone lysine methyltransferase)
- TBC1D9B (TBC1 domain family member 9B)
- TGM2 (transglutaminase 2)
- TMEM164 (transmembrane protein 164)
- TMX4 (thioredoxin related transmembrane protein 4)
- TNFSF10 (TNF superfamily member 10)
- TNS1 (tensin 1)
- TRAPPC3 (trafficking protein particle complex subunit 3)
- TRIL (TLR4 interactor with leucine rich repeats)
- TSPAN8 (tetraspanin 8)
- UBE2S (ubiquitin conjugating enzyme E2 S)
- UBL3 (ubiquitin like 3)
- WFS1 (wolframin ER transmembrane glycoprotein)
- ZNF185 (zinc finger protein 185 with LIM domain)

Gene set: BRD-K61033289_15-Deoxy-?12,14-prostaglandin J2_SW620_6.0_h_10.0_um
